Regulation Pcgf3 Pcgf5 Embryonic GSE102774 1
Mus musculus, Enrichr library RNAseq Automatic GEO Signatures Mouse

Study: GSE102774
Set type: genes differentially expressed between conditions of a GEO RNA-seq study

Up-regulated or higher (250):
2410137M14Rik, A4galt, Abcc4, Abcg1, Acot11, Acsbg3, Adgrd1, Adgrl1, Afg1l, Ak7, Aldoc, Alpk3, Ampd3, Ankrd48, Apobec3, Arhgap39, Arhgap45, Arrb2, As3mt, Atg13, Atp9a, Atxn1, Bicral, Bmf, Bnip3,
Cass4, Ccdc121, Ccdc136, Ccdc170, Cct6b, Cd6, Cd79b, Cds1, Celsr1, Celsr3, Cep131, Cimap2, Clcnkb, Clmn, Clstn3, Cluh, Clybl, Cmklr1, Cntnap2, Cntrob, Coxfa4l2, Cpne5, Crlf3, Crocc, Csad,
D1Pas1, Dclk2, Dennd4b, Dhrs7, Dido1, Dmrtc1c2, Dnajb13, Dnmt3l, Dock6, Dync2i2, Dync2li1, E2f1, Ece2, Egln3, Ehhadh, Epb41, Ephx2, Etv5, Fanci, Fcgrt, Fgd1, Fgf4, Fkbp5, Focad, Galk1,
Gemin4, Glod4, Gm11839, Gm11841, Gm4779, Gpa33, Gpat2, H2-M5, H2-M6-ps, H6pd, Haspin, Hectd3, Helz2, Hesx1, Hk1, Ifitm2, Ift52, Igf2bp2, Impa2, Inhbc, Inpp5d, Irgm2, Itgal, Jakmip1, Jarid2,
Kank3, Kat2b, Kcnab2, Kdm4b, Kif21b, Klf3, Kmt5c, Kng1, Lama3, Ldhb, Ldhd, Lemd1, Lgals9, Liph, Lrig1, Lrrc2, Lrrc34, Map1a, Map3k4, Mcf2, Mdc1, Mindy1, Mink1, Misp, Mlycd,
Mnt, Morc1, Mtres1, Mtss1, Mybl2, Myo1g, Myrf, Ndufv3, Neurl4, Nf2, Nos3, Nr0b1, Oas1a, Oas1g, Odad3, Oga, Ooep, Osbpl1a, Otud6a, Pacs1, Parp12, Parp14, Pcca, Pdk1, Pecam1,
Pfas, Pgam2, Pgm2, Phf12, Pitpnc1, Plekha4, Plekhb1, Plekhg1, Plpp3, Plxdc1, Pold2, Pomt1, Ppfia4, Ppif, Ppip5k1, Ppp1r10, Prrc1, Ptpn6, Pycr1, Qprt, Rab11b-ps2, Rec114, Rfx2, Rnf135, Rpa1,
Rps23rg1, Rps6kl1, Rreb1, Sarm1, Scarf1, Selplg, Sema6c, Septin1, Serpinf1, Sfi1, Sgk2, Spp1, Sgsm2, Slc17a9, Slc27a2, Slc4a5, Slc7a3, Slc9a8, Slfn3, Slfn9, Smtnl2, Smyd4, Snx29, Sod2, Sox12,
Spata31d1a, Spata31d1b, Spen, Ssc4d, St3gal3, Stag3, Stx8, Styxl2, Sult5a1, Tcp11, Tdrd12, Tefm, Tet2, Tex19.1, Tex2, Tln2, Tmco4, Tmem231, Tmem40, Tnfsfm13, Tns3, Trim34a, Trim63, Tulp2, Txlnb,
Tyk2, Tyro3, Ubash3a, Ucp2, Ugdh, Uhrf1, Ulk1, Upp1, Ush1c, Usp11, Usp28, Usp43, Vars2, Vill, Vwf, Was, Wdr31, Xbp1, Ybx2, Zfp264, Zfp553, Zfp59, Zglp1, Zmym3, Zscan5b

Down-regulated or lower (250):
Abhd5, Acta1, Adamts7, Adamts8, Adgrl2, Amot, Amotl1, Amotl2, Anxa1, Anxa3, Anxa5, Arhgef5, Arl4c, Atf3, Axl, B2m, Basp1, Bmal2, Bmp1, Bmp2, Bmp8b, Ca2, Cald1, Camk2d, Camkk2,
Cav2, Ccdc85a, Ccn1, Ccn2, Ccn4, Cd109, Cd24a, Cdcp1, Cdh2, Cdk14, Cdkn2b, Chac1, Cherp, Cited2, Clcn4, Clic1, Cobll1, Col11a1, Col12a1, Col1a1, Col4a1, Col4a2, Col4a5, Col5a2, Colec12,
Cpe, Cpeb2, Crim1, Cryab, Csf1, Cttnbp2nl, Cxcl16, Cyp26a1, Dcaf12l1, Ddit3, Dock3, Dsc2, Dsel, Dsg2, Dsp, Dusp6, Efemp1, Efhc2, Efna5, Efnb1, Egfr, Elmod1, Elovl4, Emp1, Emp2,
Epha2, Epha4, Errfi1, Ets1, Etv1, Etv4, F2r, F3, Fabp5, Fam107b, Fam43a, Fbn1, Fermt1, Fhl2, Fkbp10, Flnb, Flrt3, Flt1, Fmr1nb, Fndc3c1, Fosl2, Frmd4b, Fthl17c, Fthl17f, Gadd45b,
Gata2, Gca, Gcnt1, Rgs16, Gpc6, Gpr39, Gpr4, Gpr50, Gprc5a, Grip1, Gsto1, Gsx1, Has2, Herpud1, Hs3st1, Igf2, Igfbp3, Igfbp4, Il24, Irs2, Itga3, Itgb1, Itgb5, Itpkb, Jakmip2,
Jcad, Kctd11, Kctd12, Kif1a, Klhdc8a, Krt18, Krt20, Krt8, Lama4, Lamc2, Lancl3, Lats2, LHFP, Lipg, Lmbrd1, Lrrc8c, Lrrk1, Lrrk2, Mal, Mal2, Man1a, Map2, Map4k5, Marcksl1, Marveld2,
Met, Mfap3l, Mlkl, Mmp14, Mtmr11, Myof, Nab1, Ncstn, Nes, Niban2, Nipal4, Nog, Npr3, Nrg1, Nrk, Otud7b, Pagr1a, Paqr9, Pard6b, Parva, Pcdh17, Pcdha12, Pcdhga9, Pcdhgc3, Pcdhgc5,
Pcolce2, Pea15a, Penk, Perp, Pfkfb3, Phldb2, Pim1, Pim3, Plagl1, Plcl1, Plcxd2, Plekhb2, Plekhg2, Plin2, Plk2, Plod2, Podxl, Ppp1r2, Prnd, Prnp, Prss23, Psen1, Ptger4, Ptgs2, Pvr,
Pmp22, Rap2b, Rasgrf2, Rassf1, Rbms1, Rnf13, Zfp36, Runx1, Samd4, Sat1, Scarf2, Selenoi, Serinc1, Serpine1, Serpinh1, Slc25a24, Slc25a30, Slc35e1, Slc5a5, Slitrk5, Snx33, Socs5, Sowahb, Sox4, Spats2l,
Sptan1, Stx11, Syt11, Tbx20, Tgfb2, Tgfbr2, Thbs1, Tinagl1, Tmcc3, Tnfaip3, Tpm1, Trim44, Trpa1, Tshz1, Tshz3, Tspan6, Tyw5, Ube2e2, Vgf, Vgll3, Vopp1, Vstm2a, Wnt7a, Zfp268, Zfp608
